Set: Oct4 Exit Layer Embryo GSE103403 1
Species: Mus musculus
Database: Enrichr library RNAseq Automatic GEO Signatures Mouse
Study: GSE103403
Set type: genes differentially expressed between conditions of a GEO RNA-seq study

Up-regulated or higher (250):
9530068E07Rik, A4galt, Acp3, Adamts15, Agpat3, Alad, Alg8, Alox15, Alx1, Amot, Arhgap42, Arl5b, Armcx3, Asb4, Atp8a1, Baz2b, BC023829, Bmp7, Bmper, Btbd17, Ca2, Ca4, Cacna2d1, Capn6, Casp7,
Cbln2, Ccnjl, Cd24a, Cdc42ep4, Cdc42ep5, Cdkn1c, Cemip2, Cer1, Cfc1, Chd7, Chst15, Cited2, Ckap2l, Cln3, Cmtm6, Cnep1r1, Col2a1, Cpsf4l, Crb2, Crot, Ctdsp2, Ctxn1, Cyp26c1, Dag1, Dcaf7,
Dgkk, Dmrt3, Dmtn, Dnajc14, Dner, Dusp6, Dusp9, Dynlt3, Efemp1, Epb41l4a, Epha7, Erap1, Erbin, Etv2, Fabp7, Fbxo6, Fgf10, Fgf17, Fgf8, Flt1, Fndc3a, Foxg1, Galnt1, Gata3, Gbf1,
Gbp2, Gbp3, Gbp4, Gbp9, Gdi2, Ghr, Gjb3, Gm11249, Gm12366, Gm14117, GM15662, Gm44248, Gm6311, Gnai1, Gpc3, Gprc5c, Gpx4, Greb1l, H1f4, H1f5, H2-T10, H2-T11-ps, H4c4, Hace1, Hand1,
Hdac6, Hsd11b2, Id1, Id2, Ids, Ifitm3, Igdcc3, Igf2, Igf2bp3, Igfbp2, Igfbp3, Igfbp5, Igtp, Ikzf2, Il17rd, Ipp, Irf1, Irgm1, Isl1, Itgb1, Jup, Kctd12b, Kif11, Kif21a, Klhl24,
Krt18, Krt8, Lasp1, Lhfpl2, Lrrn4, Lum, Mab21l2, Macroh2a1, Macroh2a2, Maml3, Mapkapk2, Med13l, Meis2, Mest, Mfap4, Mkx, Mn1, Mogat2, Mov10, Mtpn, Mtrnr2l7, Myo1b, Nmi, Ndst1, Nherf1,
Nlrp5, Nrep, Nrp2, Nub1, Nxn, Oasl2, Parp10, Parp12, Parp9, Pdlim5, Pea15a, Peg12, Peg3, Perp, Phyh, Pim1, Pitx2, Pkdcc, Plekhf2, Plekhg1, Plekhg3, Plet1, Ppp3ca, Prdm1, Prtg,
Psmb10, Psmb8, Psme1, Psme2, Ptpn13, Pmp22, Rbbp7, Rbms1, Rgmb, Rps18, Rps2, Rps2-ps6, Rreb1, Rtp4, Sacm1l, Sall1, Samd3, Scml2, Sec63, Sema3a, Serinc5, Serpinh1, Six3, Slc2a3, Slc38a6,
Slc44a2, Slc4a5, Slc7a7, Slc9a1, Smtn, Snn, Sox13, Spin2c, Spink1, Sppl2a, Sprr2a2, Spry1, Spry4, Sptlc1, Add1, St6gal2, St8sia4, Stard8, Tal2, Tap2, Tapbp, Tbl1x, Tdrd5, Tent2, Tfpi,
Tgfb2, Tlx1, Tmem119, Tmem123, Tmem200a, Tmem47, Top2b, Tpm1, Trh, Trim67, Trp53i11, Tspan14, Txndc16, Usp11, Usp25, Usp3, Vgll4, Wasf1, Wls, Yy2, Zbp1, Zfhx4, Zfp36l1, Zfp516, Zfp703

Down-regulated or lower (250):
Abhd8, Acot7, Acsl4, ADSS, Aen, Ahdc1, Ahsa1, Aif1l, Akap12, Alg13, Ampd2, Ankrd6, Apln, Aqr, Arhgef18, Arl4a, Arl4c, Atp1b2, Azin1, BC055324, Bcat1, Bcl6b, Bcor, Bmyc, Bnip3,
Bst2, Ca14, Cacng8, Camkv, Casp2, Cbx3, Ccnd1, Ccne1, Cdca5, Cdk18, Cdv3, Cdyl, Cend1, Chaf1b, Clip3, Clpp, Cnn1, Cnnm4, Cnot9, Crip2, Crmp1, Cxcl12, Dek, Deptor, Dnmt3a,
Dnmt3b, Dtl, Dtwd1, Dut, E2f4, Efr3b, Eif1b, Elavl3, Epha1, Etv5, Fads1, Fam53b, Far2, Fgf15, Fkbp4, Flcn, Foxd3, Fsd1, Fst, G3bp2, Galnt3, Gclc, Gclm, Gemin5, Glo1-ps,
Gm20541, GM20678, Gm8116, Gng3, Gnptab, Gpd2, Gpr137b, Gpt2, Grk6, Gse1, H2-T23, Hdgfl3, Hells, Hmga1, Hopx, Hpdl, Hprt1, Idi1, Imp4, Impa2, Insig1, Itga3, Itga6, Jam3, Kcnh6,
Kctd3, Kif5c, Klhl21, Klhl22, L1td1, Ldha, Lpl, Lztr1, Magel2, Map2k1, Map7d3, Mapkapk3, Mat2a, Mcm2, Mcm3, Mcm4, Mcm5, Mocs1, Mpzl2, Msh6, Myb, Mybl2, Mycn, Myo5a, Myrf,
Nampt, Ndrg1, Ndrg2, Necab3, Nefl, Neil3, Nek1, Nfasc, Nlgn3, Npas1, Nt5dc2, Nudt19, Orc2, Pagr1a, Pcsk9, Pdk3, Pdzd4, Pfkl, Pgp, Phc1, Phf6, Pim2, Pak1, Plcg2, Pmm1,
Pola2, Pold1, Pold2, Rpa2, Pou5f1, Prelid3a, Proser1, Prps1, Prps2, Psip1, Ptpn2, Qser1, R3hdm1, Ralgps2, Ran, Rangrf, Rasgrp2, Raver2, Rbbp4, Rbpms2, Rcl1, Rgl3, Rgs10, Rida, Rimkla,
Rmc1, Rpa1, Rps18-ps3, Rps18-ps5, Rps18-ps6, Rps2-ps13, Rragd, Rspo1, Rtel1, Rxrg, Sapcd1, Scrn2, Seh1l, Sema4a, Sema6a, Set, Sfr1, Sh3bp4, Shpk, Shroom2, Sigmar1, Skil, Slc16a2, Slc16a3, Slc20a2,
Slc23a2, Slc25a3, Slc35f2, Slc45a1, Slc7a3, Slc7a5, Snrpn, Snta1, Snx16, Sqle, St6galnac6, Steap3, Stmn2, Sult4a1, Syce2, Syt11, Tafa4, Tbp, Tet1, Tfe3, Thbs3, Tmed5, Tnrc6c, Trim28, Trmt1,
Trp73, Tspan5, Ttc21b, Tuba4a, Tubb3, Tubb4a, Ube2t, Unc13d, Ung, Usp28, Usp44, Utf1, Vash2, Wasf3, Wdr43, Wnt5b, Wnt8a, Zfp36l2, Zfp511, Zfp771, Zic2, Zic5, Zmynd8, Zscan10, Zyx
